Rna-Seq Asxl2 Ko Lsk GSE84357 1
Mus musculus, Enrichr library RNAseq Automatic GEO Signatures Mouse

Study: GSE84357
Set type: genes differentially expressed between conditions of a GEO RNA-seq study

Up-regulated or higher (250):
2510009E07Rik, Abcc3, Acsf2, Aebp1, Afdn, Ago4, Aif1l, Akap12, Aldh1l1, Aldh5a1, Alpl, Amd2, Amigo1, Angptl2, Ank, Anks6, Anxa4, Arfgef3, Arhgef17, Arhgef5, Asb16, Atn1, B4galnt4, B4galt2, BC034090,
Blnk, Bmpr2, Camk1, Camk1g, Camk2b, Capn2, Castor2, Cavin1, Cavin3, Ccdc9b, Ccl9, Cd19, Cd63, Cd79a, Cd79b, Cd84, Cdc25b, Cdk18, Cdkn1c, Celsr2, Cep170b, Cers4, Chst10, Chst3, Cibar1,
Clec4e, Cltb, Cmtm4, Col16a1, Col18a1, Copz2, Coro2b, Cplx2, Cpxm1, Ctdspl, Ctnnal1, Ctsf, Cxcr2, Cyb561, Cyp46a1, Dapp1, Dennd2d, Dgka, Dnaja4, Dock6, Dok4, Ebf1, Efemp2, Eid2, Eif5a2,
Entpd2, Entpd4, Epb41l1, Eps8l2, Ets1, Evc, Evc2, Exoc6b, Fam219a, Fam221a, Fam43a, Faxc, Fbln1, Fbxo17, Fgd1, Fgf11, Fkbp10, Fkbp9, FUT10, Fut8, Galnt12, Gfra1, Gfra2, Gkap1, Gm16867,
Gm26992, Gpat3, Gpt2, Gspt2, Gstt1, Gstt3, H1f0, Hacd4, Hdgfl3, Heyl, Hid1, Hook1, Hoxa10, Hoxa7, Hoxb2, Igll1, Inf2, Inha, Inpp1, Inpp5a, Inppl1, Itga6, Itpr3, Jag2, Jup,
Kank2, Kdm6a, Kifc3, Krt18, Krt80, Lama5, Large1, Lef1, Lgalsl, Lix1l, Lrch2, Ltbp3, Ltbp4, Macroh2a2, Maged1, Mansc1, Marveld1, Me3, Megf8, Hgf, Micall1, Mid1, Mid1-ps1, Mid2, Mmp11,
Mocos, Muc13, Naprt, Ndst1, Nes, Nfatc4, Nherf2, Nhsl2, Nlgn2, Nnt, Npdc1, Npr2, Npw, Nrarp, Nrbp2, Obsl1, P3h3, P3h4, Padi2, Paip2b, Pax5, Pbx1, Pcbp3, Pcbp4, Pdcd4,
Pde2a, Peg12, Pik3c2b, Pitpnm1, Plekha8, Pls3, Plxnb2, Pou2af1, Prdm16, Prkar2a, Pkd2, Ptk7, Ptpdc1, Ptpn9, Rab11fip5, Rab34, Rag1, Ralgds, Rap1gap, Rarg, Rbfox2, Rgs18, Rhbdf1, Rin1, Rnf217,
Rpl3-ps1, Rpl30, Rps6ka6, Rps6kl1, Rtkn, Rxra, Scara3, Scarf2, Sdc4, Selenon, Selp, Serpinb6a, Serpinh1, Sft2d2, Sh3bgrl2, Sh3pxd2a, Sh3pxd2b, Sla2, Slamf1, Slc16a3, Slc28a2, Slc6a15, Slc6a8, Slc9a5, Smo,
Snx33, Spef1, Spint1, Sqor, Src, Stk26, Tbc1d16, Tdrkh, Tead2, Tead3, Tgm1, Timp2, Tmem102, Tnfrsf19, Tspan17, Ttc21b, Txnip, Uaca, Vash2, Vegfa, Vpreb3, Wdr54, Ypel2, Zbtb47, Zfp1009

Down-regulated or lower (250):
Vars1, Cd24a, Fam98a, Pik3r2, 2310033P09Rik, Igsf3, Hdac9, Xpnpep1, Bop1, Rnf128, Gtpbp1, Gps2, IL1F9, Sfrp4, Zbtb46, Gpatch4, Grwd1, 1110032F04Rik, Map2k2, Sh2d4a, Fgd6, Tufm, Iars1, Yars1, Cpox,
Prdx3, Cnn3, Enpp1, Cachd1, Psmd3, Farsa, Ftsj3, Rgs10, Nop2, Cwc22rt2, Ccne1, Gm5616, Cnnm1, Adamts20, Sars1, Noc4l, Eif2b1, Gtf2f1, Surf2, Ecd, Gadd45gip1, Ublcp1, Blvrb, Necap2, Pabpc4,
E2f4, Cwc22rt7, Ogfr, Il1rl1, Zdhhc7, Cwc22, Atp5mc1, Tomm40, Ruvbl2, Pop1, Tfrc, Tmem267, Zbtb16, Uty, Cela1, Bud23, Oasl1, Rpl10, Tmem147, Pdcd11, Pcna-ps2, Polr1a, Trpv2, Epn1, Ccdc137,
Wdsub1, Irf7, Gm3650, Bysl, Clpp, Phf5a, Kdm5d, Gm29718, Aldh1a7, Eif2s3y, Poldip2, Nhp2, Tle1, Kti12, Gm45234, Pkp2, Cldn13, Wdr18, Sphk1, Abhd16a, Hgh1, Srm, Wdr74, Gm12191, Gm14654,
Med22, Foxh1, Hmga2, C1qbp, Mrm3, 4930562C15Rik, Asb6, Rpl3, Atp13a1, Pip4k2a, Dus1l, Rbm20, Nkx1-2, Orc1, Isg20, Mt2, Tmem14c, Mars1, Ndufv1, Slc25a38, Cwc22rt5, Cd96, Elac2, Crip2, Cyc1,
Rpl27, Ctse, Oat, Tubb2a, Gemin5, Eef1d, Chchd4, Ino80e, Oaf, Hpn, Apobec3, Rnf26rt, Mrto4, Timm13, Ap2a1, Atp7b, Rhag, Col5a1, Sptb, Timm10, Ide, Ppm1g, Trmt61a, Adrm1, Psmd4,
Rbms1, Prdx2, Plpp1, Larp1, Mrps5, Cwc22rt6, Eif3g, Sf3b4, Ppan, Cited4, Mybbp1a, Ntn4, Recql4, Hars1, Slc46a3, Slc37a3, Gm14288, Glrx5, Slc22a23, Asb17, Clnk, Smim1, Mcm10, Padi3, Gdf3,
Atp5mc3, Ankrd52, St8sia6, Garem1, Nolc1, Lrp10, Pelp1, Fpgs, Ints5, Tlcd4, Gm5909, Znrd2, Ccdc86, Lsg1, Slc25a44, Tjp1, Gja1, Slc25a22, Cd82, Specc1, Cdc6, Rcc1, Cwc22rt4, Faap24, Tpcn1,
Gm13410, Txn2, Aars1, Slc25a5, Scamp4, Ndufb10, Tdg, Spta1, Pgp, Igkv4-57-1, Rrp12, Phb2, Phb1, Nob1, Gm43302, Tbl3, Scamp3, Ddx39a, Hmbs, Ddx3y, Rabggtb, Sf3a2, Nle1, Golm1, Csnk2b,
Wdr46, Gm6733, Nubp2, Ftsj1, St3gal5, Slc39a8, Mpv17l2, Paqr9, Nxpe4, Tbrg4, Mrps18b, C1qtnf12, Fen1, Wdr55, Atad3a, Nudt19, Aen, Get4, Atic, Lrrc47, Tent5c, Cwc22rt1, Cdc34, Igkv6-15, Ubac1
